CB-84-FA85_1uM
Homo sapiens, Harmonizome dataset NIBR DRUG-seq U2OS MoA Box Gene Expression Profiles

Dose=1uM (Novartis)

Set type: drug perturbation
Association: gene-drug perturbation associations by differential expression of gene following drug perturbation
Measurement: gene expression by RNA-seq

Increased expression (10):
RHOG, RPS29, GAPDH, ARHGEF39, PHPT1, C19orf33, CHRNB2, PSMD12, NPAS4, RPLP2
